Gene list: Genes Up-Regulated In HD Neurons Treated With ZFP-C Vs Control GSE127821
Species: Homo sapiens
Database: Enrichr library HDSigDB Human 2021
Study: GSE127821
Set type: gene signatures collected for Huntington's disease research
Resource: https://www.hdinhd.org/

Genes (1132):
HARS2, WDR35, MTHFD1, SELENOT, CREBZF, ARHGAP29, TBL1XR1, EIF2AK3, KCTD3, PPP4R3A, TDP2, JAK2, CDK5, NAXD, BRD7, NEDD4L, DDX31, EIF2S3B, TTC19, NUS1, ARFGAP2, PAIP2, CHKA, CA12, LIN52,
CTDSPL2, CDK1, NUP160, STARD13, PACRGL, FGFR2, KCTD7, EPHA7, VPS45, PUS7, KDM2B, SCGB1A1, SUMO3, ANGEL2, PLEKHA1, EEF1A1, APOD, CRBN, FANCF, WDR44, PNMA2, LHFPL3, NEK3, KLHL9, GMPS,
FLVCR1, PIKFYVE, RBM28, CRNKL1, INSIG2, CAB39L, GLE1, ATG3, RB1CC1, ENPP5, SLC17A5, PDXDC2P, GJC1, VTA1, NDUFS2, MAP4K5, USP14, NECTIN3, SS18, ELOVL4, PLK2, PCMTD2, STX7, LOX, KDM4C,
GOLM2, TRAPPC11, TWF1, UFM1, DDX25, EEF1A1P5, RAB3GAP2, ME2, MRPS25, ZNF880, ISCA1, MLLT10, LDAH, LMBR1, PLPPR5, WDR46, ZNF260, WASHC4, KLHL7, USP7, NIN, ANAPC1, AP3M2, LTBP1, FOXO1,
CMPK1, NAA30, ATP6AP1L, NCOA3, MFSD8, ZNF606, RRN3, COX7A2, PRMT7, SSR1, DENND5A, EXOC1, KCNJ8, MTOR, CENPF, LRRD1, BCLAF1, EED, MBLAC2, SQLE, PAG1, ZNF189, TUBGCP3, TOP2A, ZNF557,
NHSL1, FAM25C, TDG, ACAD9, MIOS, SLC25A36, RICTOR, VLDLR, FAM161A, EIF4B, CSE1L, VPS35, SCAI, ZMPSTE24, ZFP69, DDX46, RAB6C, DDIAS, BCCIP, COL7A1, MON2, ARID4B, STAU2, ZNF248, SAPCD1,
COXFA4, RAB18, COX18, FMNL2, KLF12, PPIL3, ZFP62, DDX11L8, OTUD6B, ZNF266, FBXO34, MARS1, EXOC2, REV3L, NAPB, ST6GALNAC3, ARPC5, REEP5, ACAD8, GAD2, CHST9, RMP64, CCDC82, SRSF6, MORC3,
CGNL1, LDHB, RAB6A, SOX12, MALT1, PTCD3, ZNF600, FUCA1, FAR1, SMU1, ANKRD50, ATP6V1H, FEZ2, CNTN4, EEF2, DEPDC1B, DENND4C, SORCS2, LRRC8B, RPS6KA5, SACM1L, UBXN8, FGFBP1, CWC22, CNDP2,
APC, PRDM2, LARGE2, XRN2, RERE, CAND1, TMTC4, ATM, ROBO1, FHL1, SLC6A1, ZNF790, MKRN4P, AKAP11, RPRD1A, ADAMTS3, RIF1, SUPT3H, ZNF735, UPF3B, UTP25, ZNF836, ATP6V1B2, ZRANB1, CHMP3,
ZRANB2, DLAT, AMY2B, VAT1L, CCDC66, NDC1, ZNF180, ZNF486, EIF2S3, COG6, G2E3, GABBR1, FNBP1L, DOCK7, TMEM47, RAD51C, GNAI3, METTL3, PABPC5, MSL3, PAPOLA, PHKA1, ZBTB6, IQGAP2, PNMA8A,
SMAD4, TFRC, STAM2, ZNF267, WDFY3, CACUL1, ASB15, SENP2, AK5, EIF4EBP2, LYRM2, MTFR1, CDC7, MED23, CEP290, ALDH7A1, TRIM13, BPIFC, PRPS2, SKP2, ATP6V1D, DZIP1, HNRNPF, URI1, TDP1,
ZFAND1, CCNT2, INTS4, ELP1, PM20D2, TRIM37, NDFIP2, KBTBD4, TGS1, STARD7, HDAC9, TRIM44, MORF4L1, THYN1, CYP51A1, MLH1, ELAPOR2, INTS7, HECA, PGBD1, CASP3, PLSCR5, FYTTD1, CHD1L, RPEL1,
CPE, DHX40, RNFT2, HIF1A, RRM1, LMAN2L, SYNPO2, RMI1, NT5C2, AKAP8, ZSCAN26, APOO, CEP162, TIMM10B, MYNN, SPTLC1, SYT4, CIBAR1, ARL6IP6, PNISR, CLASP2, TSN, TEX55, PTTG1IP, PSAP,
TMEM168, SRP72, MAPK10, PDS5B, NUSAP1, KRAS, ARFIP1, HS6ST2, RNGTT, ZFP1, CANX, ABCA5, MTRF1, MTM1, FAM149B1, ASAH1, AK3, AIM2, ZSCAN21, RBAK, MAPRE1, ZDHHC17, RAB11A, CCDC38, SLTM,
NPC1, PEBP1, KIFBP, BTN1A1, CEP70, QARS1, SF3B1, DFFB, VPS26C, MSANTD2, GPBP1, PHC1, MSH6, GTF3A, ZNF268, RBMX, GPR85, VIP, ANKRD6, KCND2, MAP3K7, CACNB4, LIMD1, AIDA, OPA1,
CCDC90B, AKT2, IRF2BP2, SOX2, ASCC1, ARL2BP, PRP4K, PNP, RCBTB2, GFAP, MINDY2, RPS6KC1, GLUD1, ZNF484, CEP57, DDHD2, ZNF334, SULT1A3, FAM117B, ASXL1, SEC24B, DDX3X, YWHAQ, ZFP28, CNTN6,
ZNF562, VWA5A, ZNF644, ARFGAP3, AASDHPPT, ZNF473, HTRA2, TRMT10A, HP1BP3, DNM1L, SDHA, CHCHD3, ARRDC3, ZNF569, RAD17, ZFP30, MSH5, PPIL1, DMXL2, OBI1, RPN1, AKAP9, KPNA1, ZFP37, CTNNB1,
ATP8A1, RMDN1, SEPTIN7, ACSL1, RPS6KA6, SYT1, FER, NTM, ZNF493, VPS4B, KIAA0753, CALCOCO2, PROM2, ZNF722, ATP6V1G2, PRKD1, PRMT2, PPP3CB, CENPN, HEATR5B, CSNK1G3, NFIB, SCN3A, PMS1, ANKRD28,
PPA2, PPP2R5C, CNOT6, NBN, HERC4, FADS1, MYH10, MSL3B, PITPNB, CDCA7, SRSF1, ZNF679, ZHX3, MAN1A1, PPP1CB, AP2B1, SLC16A1, DHX15, FAM13C, GNPAT, TM9SF3, BRD8, UBTD2, PMPCB, TCF12,
ST3GAL5, ZNF318, ZNF711, ABI1, KIF5B, AMD1, PKN2, DNAAF5, WDR41, ACAT2, EPM2AIP1, CDHR3, MAP3K8, SMYD2, GOLT1B, CCNYL3, PIBF1, LRP2, ALDH18A1, SAMTOR, KIF23, JAK1, SPIDR, DPP10, HERC2,
SLC16A14, INTS13, SPAG5, PITPNM3, GSPT2, ARG2, ATG5, AGPAT4, AGTPBP1, NAPG, FRMD4A, CMBL, RHOT1, UNC80, MTF2, ZNF558, U2SURP, DCUN1D2, GMCL2, TXNDC16, MORC4, MGAT2, PTAR1, RNMT, TSLIG3A,
GLUD2, NSMCE4A, HNRNPA2B1, SPTY2D1, LONP2, NFXL1, ELOVL5, GCSAM, RANBP6, ZBED5, RAP1GDS1, MIER3, ZBTB11, BRWD1, UBA3, LUC7L3, ZNF791, PSME3IP1, FNDC3A, AUH, SLC11A2, PPP4R1, KIAA0319, WDR17, NPY2R,
CGGBP1, GNB5, PGM2L1, FSTL5, PDE8A, RRN3P2, PLPP6, PNPLA8, PLS1, GRK5, AP3M1, SNX13, PRKACB, RRAGB, AZI2, IGF2BP3, HLTF, ZFP64, MID1, POLR3B, WAC, POGZ, KIDINS220, CDK19, AGO4,
OSBPL11, TWF2, GTF2IRD2B, PAQR3, DNAJB5, UPF3A, BBS9, PNRC2, GLI2, TRAPPC8, AHCY, PCTP, CHMP2B, FBXO21, BCL2, CPLANE1, FAM25G, DPY19L3, SMARCAD1, ZNF670, SULT1A2, POT1, NPAS3, PHF14, BBS10,
RBM17, MAGED2, PPP1CC, ZNF506, ARHGAP12, SLC37A3, DHCR7, SNX2, SMARCA1, KIAA0586, RPE, CUL4A, EPS15, OGT, RNF103-CHMP3, COPB2, GPATCH11, PPM1D, OGA, CEP120, LMAN1, DDX12P, SERBP1, PLRG1, WDR19,
R3HCC1L, INTS8, NDNF, DCTN4, ODF2, TARBP1, DNAJC10, RBM33, ATF2, DPP8, PIWIL2, RANBP2, MMUT, SLC30A9, IPO5, PPM1B, GTF2IRD2, AMY1C, SENP7, BTAF1, AHI1, ACADM, FGFBP3, MOB4, TPR,
POU3F3, HSDL1, TMEM186, TCAP, ZDHHC13, TAF1D, G3BP2, KCTD18, SPAST, IPO8, AP5M1, CLTC, ZNF507, ZMYM4, WDR70, ABAT, HDHD2, RAB5A, NUP43, ANKRD12, TIAL1, IDUA, TEX10, HSPA5, SORBS1,
GART, UPRT, STAG1, TCHP, TDRP, POLR2K, E2F6, B3GALT2, DYNC2I1, ANKFN1, EDEM3, DENND10, CBX1, ZNF136, ACADSB, ITIH2, UBAC2, FAM221A, RB1, ZDHHC22, PSMD2, SBF2, MED20, NARS1, RBM5,
COX7A2P2, BPTF, CXCR6, HBS1L, NDUFAF6, CWF19L2, ABCD3, DNAJC14, SAR1A, C2CD5, DBR1, ETV1, DAAM1, TIMCC, R3HDM1, MARF1, BTBD10, ZNF235, SUN1, FGFR1, ARMCX1, CCNL1, KBTBD2, SALL1, STAM,
SCYL2, PRPSAP1, GPAT4, DCPH1, RABEP1, ZNF354A, BBS7, CASD1, HEATR1, PSEN1, UBR5, SUGP2, AP1AR, DERL1, UPF2, ALDH2, ZMYND11, HADHA, DDX11, SCN2A, ARMC8, SRPK2, SEC23IP, HADH, MIEF1,
RAB11FIP4, PI4K2B, RPL10A, RBBP4, MRPS27, JMJD1C, WDR86, ZNF148, TMEM245, NPRL2, MRPS11, KIFAP3, TFAP4, UBR3, ATP5MK, ATP5F1A, VIPAS39, FAM8A1, NUP133, PDE6D, FZD3, OCRL, ALG14, HACE1, PGBD2,
KATNA1, IST1, CYB5B, NELL2, PDE4B, TSPAN6, MCM8, ING1, ITGA6, ZNF471, NEK4, SMS, PPP1R21, ABCC5, DEK, SAP30BP, SLC19A2, NR2C1, FAM219B, BIRC2, ZNF112, PARP1, SWT1, VPS13C, WIPI2,
ITGA10, MATR3, TSC1, CREB5, GLCCI1, MASTL, MTMR9, CPM, NAF1, NDRG3, NKRF, PBX3, PTPN12, NOP10, PTPRO, PNN, SNAP91, RAB6D, DENND10P1, RPL35A, DSCC1, ZNF879, AGGF1, MKKS, SLC17A4,
GDI2, BUB3, GFM2, TIMP4, GINS3, ADSS2, PCMT1, TRIM56, TMEM170B, MSH2, GALNT3, ZNF607, FBXO3, RNF146, CERS6, ERCC5, FAM25A, NAA25, TCF25, CASK, ZCCHC7, ARCN1, IFT25, DCTD, CRB1,
ACTR1A, CLCA4, ETNK1, MTFR1L, LYST, NEK1, S100A14, AMY1B, WDR7, HSPH1, LYSMD1, SREK1, RNF14, HERC1, RPP40, PDIA6, RAB33B, THEM4, HDAC1, HEATR3, MCM6, CAPN7, MRPL35, LRRC8D, FJX1,
NDUFS4, TMEM237, GATM, CCNG1, PACC1, SHOC2, USP28, NANP, ZNF124, ATAD1, SH3YL1, SNX5, CCNYL1, NCKAP1, CEP192, MRPS5, SNAPC3, PPT1, SASS6, MKRN1, RNF182, CCNYL2, ZNF431, GMCL1, NREP,
HNRNPD, CAPN2, ARGLU1, CHORDC1, TRIM36, ABCF3, ABHD17B, STT3B, UBE4A, LDLRAD3, SLC25A13, ZNF561, PAPSS1, PLPBP, PIK3CB, SARAF, TRIM50, DCUN1D4, ABCE1, CT55, L2HGDH, RSBN1L, TMEM184C, ELAC2, GLIS3,
DPYSL2, NRDC, VPS26A, SART1, KRT19, ZNF841, METAP1, WDR47, KDM3A, UNG, AHCTF1, DYNC1LI2, CLK4, CADM2, THUMPD3, CCDC93, RASSF2, TAOK3, VPS50, PDXDC1, CLASP1, MPHOSPH8, NAA35, TRO, AZIN1,
CLIP4, ZFAND5, NUP155, APPBP2, HMGCR, STX12, IBTK, RXYLT1, DENND2A, ZC3H14, SLC39A10, AASDH, UGGT2, SLC46A1, ENTPD6, ZBTB44, CLPX, OSGEP, HNRNPDL, SRI, PPP1R7, FDFT1, NDUFA12, PDS5A, UAP1,
RABIF, TAF9B, ERBIN, KLF11, FDPS, GCNT1, COG3, SCARB2, SORBS2, ORC3, B4GAT1, ACAT1, TRUB1, PPP6C, HMGCS1, RABL3, RGS16, SNX6, MSL1, TIA1, GCC2, LTN1, CDC5L, ZNF605, GOT2,
YME1L1, TMEM97, ARL6, SMCHD1, PPIP5K2, MTCH2, PTK2, ZNF532, CRISPLD1, MMAB, APLP2, XPO1, RAB14, CPNE3, NCOA7, LRRFIP1, PAXBP1, APMAP, SHROOM2, DMTF1, HMGN1, RAD21, ITGB1BP1, RMND1, ZNF410,
P4HB, TNRC6A, SGPP1, RGS12, OLIG2, SLC19A1, ARHGAP5, DHCR24, RUFY1, CDC26, NSF, CEP97, NRCAM, CCDC146, CYB5D1, UBC, PCDH17, THOC2, AMY2A, CUL3, ADGRG2, KLHL42, MARCHF7, FBXW11, RGS14,
NOL8, SIN3A, SLC30A5, FAM217B, TMBIM6, SULT1A1, SLIRP, RDH10, RNF20, NKTR, SCFD2, MAP9, CAPRIN1, VDAC3, IMMT, ANKRD26, PCCA, NEMF, FASTKD2, SMC6, PAQR8, MAP2K1, CHD2, DLG5, FBXL5,
ZC4H2, XRCC5, SLC1A3, ATXN3, FAM228B, LDB2, MAGI2, DNAJB6, GTF3C3, PICALM, NGLY1, PARK7, ZMYM2, ADAM9, SULT1A4, NMD3, DPPA4, PDE2A, KLF7, AMY1A, SFXN1, PRNP, POLI, RPS23, ASH2L,
CHML, RTN3, CDKAL1, ACLY, STRN3, THAP1, RABGEF1, NAA16, EIF4A2, KBTBD7, UTP23, ZNF655, SPTBN1, LRRC58, ZFP14, DROSHA, RAPGEF6, MFN1, TNFRSF19, PGM1, TMEM132B, RUBCN, OXNAD1, NDRG4, MCM3,
EXOC5, WDR1, CD46, PHIP, UBE2D3, PTDSS1, SEPTIN2
